# TWIST1 OE MOUSE GSE50002 CREEDSID GENE 1076 UP

Organism: Mus musculus (genes given as human orthologs)
Source: ChEA3 benchmark signatures
Content: genes that go up after a single transcription factor is knocked out, knocked down or overexpressed (GEO study)

Genes (284):
ADAMTS6, ADAR, AGL, AK1, ANKRD12, ANKRD49, AP4E1, APOBEC1, AQP11, ARHGAP12, ARHGAP18, ARHGAP6, ARHGEF12, ARL5A, ATP6V1B2, BBS12, BBS4, BOD1L1, BST2, BTC, C1GALT1C1, CAAP1, CARD6, CAVIN2, CCDC18,
CCDC88A, CCL5, CCN2, CCNF, CD52, CDC25C, CEMIP2, CENPC, CENPE, CENPK, CENPQ, CENPW, CEP170, CEP192, CEP70, CFAP69, CHN1, CHORDC1, CLEC2D, COL12A1, CPAP, CRY1, CSPP1, CSTF3, CTH,
CTSO, CWF19L2, DCLRE1C, DDIAS, DDX50, DDX60, DEPDC1, DLX2, DNAJC13, DNAL1, DNM3OS, DSCC1, DTX3L, DUSP1, DUSP10, DUSP6, ECHDC1, EID1, EID3, EIF2AK2, ESD, ETAA1, ETV5, FAM110C, FAM13B,
FAM171B, FGB, FLVCR2, FOLH1, FRMD5, G2E3, GADD45A, GADD45G, GBP2, GBP3, GBP7, GHR, GINS1, GLCCI1, GLRX3, GOLGA4, GPNMB, GZF1, H1-10, HELZ2, HERC6, HINT3, HMGN5, HNRNPA3, HOXA1,
HOXB13, HYLS1, ID1, IFI27, IFI44, IFIT1, IFIT3, IFITM3, IFNA13, IFT74, INTU, IRF7, IRF9, IRGM, ISG15, KBTBD8, KIF20B, KIN, LATS2, LCORL, LEMD3, LGALS3BP, LRIG2, LRRCC1, LSM5,
LY96, MAGOHB, MAP2, MAPRE2, MASP1, MBLAC2, MCTS1, MEGF10, METTL5, MFSD11, MGA, MIR100, MIR186, MIR19A, MIR466, MIR491, MIS18BP1, MITD1, MLLT11, MNDA, MOV10, MTR, MX1, MX2, MYBL1,
MYC, NAALADL2, NABP1, NMI, NMNAT1, NUAK1, OARD1, OAS2, OAS3, OASL, ODF2L, OPN3, ORM1, OTUD1, PARP14, PDCD10, PDCD4, PHLDB2, PIK3R3, PITPNC1, PLEC, PLK3, PLPP3, PLSCR2, PML,
PMP2, PNPT1, POGLUT3, PPP2R5A, PRKAR2B, PRKCE, PTPN22, RAB18, RABGAP1L, RAD54L2, RANBP9, RASSF4, RBM41, RBMX, RBPMS2, RDH10, RDH14, RFESD, RIF1, RIGI, RIOK1, RND3, RNF213, RNF217, RNF24,
RNY1, RPAP3, RPGR, RSAD2, RTP4, RUMY1, SAMD9L, SCARB2, SCARNA13, SCLT1, SEMA5A, SENP8, SFMBT2, SFXN4, SGO1, SHOX2, SLC15A3, SLC16A10, SLC25A40, SLC30A4, SLC35D1, SLC4A1AP, SMAD7, SNORA19, SNORA2B,
SNORA2C, SNORA73A, SNORA73B, SNORD1B, SNORD38A, SNORD47, SNORD52, SNORD58B, SNORD73B, SNORD87, SP100, SP140, SPACA6, SPINK8, SPO11, SRR, STAT1, STAT2, SWT1, TAP1, TDRD7, TENT5A, THAP2, THOC2, TIGIT,
TLR3, TLR4, TOMM5, TOP1, TOR3A, TRIM14, TRIM21, TRIM25, TRIM59, TRIP11, TRMT61B, TSTD3P, TTC7B, TUT4, TWIST1, TXNDC16, UBE2L6, UBE2W, UPF2, USP11, USP18, VPS37B, VWA5A, WDR44, WDR47,
XAF1, XRN1, ZBED3, ZBTB41, ZBTB7A, ZC3H13, ZFYVE16, ZNFX1, ZUP1
